# CPC006 A375 6H-mw-a1-12-10.0

Organism: Homo sapiens
Source: Enrichr library LINCS L1000 Chem Pert
Set type: genes differentially expressed after treatment with a drug or compound
Resource: https://clue.io/

Up-regulated or higher (7):
- GPR65 (G protein-coupled receptor 65)
- UTP14A (UTP14A small subunit processome component)
- PTPRF (protein tyrosine phosphatase receptor type F)
- DLEC1 (DLEC1 cilia and flagella associated protein)
- PRCP (prolylcarboxypeptidase)
- OLFML2B (olfactomedin like 2B)
- C11orf71 (chromosome 11 open reading frame 71)

Down-regulated or lower (3):
ERG28 ZNF821 ZNF83
